CPC005 HA1E 24H-cyclopiazonic acid-10.0
Homo sapiens, Enrichr library LINCS L1000 Chem Pert

Set type: genes differentially expressed after treatment with a drug or compound
Resource: https://clue.io/

Up-regulated or higher (50):
- ABCB6 (ATP binding cassette subfamily B member 6 (LAN blood group))
- APEH (acylaminoacyl-peptide hydrolase)
- APMAP (adipocyte plasma membrane associated protein)
- ASPH (aspartate beta-hydroxylase)
- ASPN (asporin)
- C1QA (complement C1q A chain)
- CDC14B (cell division cycle 14B)
- CLIP1 (CAP-Gly domain containing linker protein 1)
- CPOX (coproporphyrinogen oxidase)
- CTSE (cathepsin E)
- CYCS (cytochrome c, somatic)
- DR1 (down-regulator of transcription 1)
- DYNLT3 (dynein light chain Tctex-type 3)
- ECPAS (Ecm29 proteasome adaptor and scaffold)
- EIF2B3 (eukaryotic translation initiation factor 2B subunit gamma)
- ENPP1 (ectonucleotide pyrophosphatase/phosphodiesterase 1)
- FERMT2 (FERM domain containing kindlin 2)
- FKBP1A (FKBP prolyl isomerase 1A)
- HHLA1 (HHLA1 neighbor of OC90)
- HLA-DRA (major histocompatibility complex, class II, DR alpha)
- HUWE1 (HECT, UBA and WWE domain containing E3 ubiquitin protein ligase 1)
- ICOS (inducible T cell costimulator)
- IFNA16 (interferon alpha 16)
- KIAA0319L (KIAA0319 like)
- KLF9 (KLF transcription factor 9)
- KLHL26 (kelch like family member 26)
- LARP1 (La ribonucleoprotein 1, translational regulator)
- MTERF4 (mitochondrial transcription termination factor 4)
- NPHP1 (nephrocystin 1)
- NR4A1 (nuclear receptor subfamily 4 group A member 1)
- PPAN (peter pan homolog)
- PPP1CA (protein phosphatase 1 catalytic subunit alpha)
- PSMB1 (proteasome 20S subunit beta 1)
- RAB11B (RAB11B, member RAS oncogene family)
- RALBP1 (ralA binding protein 1)
- RENBP (renin binding protein)
- SHTN1 (shootin 1)
- STUM (stum, mechanosensory transduction mediator homolog)
- SYNRG (synergin gamma)
- TAPBPL (TAP binding protein like)
- TBC1D1 (TBC1 domain family member 1)
- TMEM230 (transmembrane protein 230)
- WASHC3 (WASH complex subunit 3)
- ZNF329 (zinc finger protein 329)
- ZNF783 (zinc finger protein 783)
- ZNF787 (zinc finger protein 787)
- ZNF79 (zinc finger protein 79)
- ZNHIT2 (zinc finger HIT-type containing 2)
- ZNHIT3 (zinc finger HIT-type containing 3)
- ZNHIT6 (zinc finger HIT-type containing 6)

Down-regulated or lower (53):
FMO2, CDK10, CD47, AAK1, DNAH3, ZNF821, ADAM28, STAMBP, CDKN2D, ECEL1, ACKR4, SMAD3, AGAP2, DNAJC9, WIPI1, ATAD2, TSR3, APOE, ELK1, ARHGAP35, BIN3, B9D2, ARL4C, BABAM2, ZNF83,
CCHCR1, H2BC8, GAR1, CBX8, GPATCH8, CREB1, APC, PPFIBP2, GNAQ, DHRS12, COLGALT2, CD164, CREM, FAM224A, CD68, ZNF862, CEP72, CSPG4, GRIP2, ATXN1, PTPN22, TNFRSF4, CPSF1, PPP2R5A, FXR1,
CYSLTR2, DCAF11, CYB5R4
